BRD-K79090631_CGP-60474_LNCAP_3_h_3.33_um
Homo sapiens, Harmonizome dataset LINCS L1000 CMAP Signatures of Differentially Expressed Genes for Small Molecules

Set type: small molecule perturbation
Association: gene-small molecule associations by differential expression of gene following small molecule perturbation
Measurement: gene expression by L1000 assay

Increased expression (56):
- 1060P11.3
- AKR1C1 (aldo-keto reductase family 1 member C1)
- ALDH5A1 (aldehyde dehydrogenase 5 family member A1)
- ANXA10 (annexin A10)
- BCHE (butyrylcholinesterase)
- CCL20 (C-C motif chemokine ligand 20)
- CD36 (CD36 molecule (CD36 blood group))
- CDH6 (cadherin 6)
- CSRP1 (cysteine and glycine rich protein 1)
- CSTA (cystatin A)
- CYP46A1 (cytochrome P450 family 46 subfamily A member 1)
- DHRS2 (dehydrogenase/reductase 2)
- DNAJC12 (DnaJ heat shock protein family (Hsp40) member C12)
- DOK5 (docking protein 5)
- EYA1 (EYA transcriptional coactivator and phosphatase 1)
- FAM171A1 (family with sequence similarity 171 member A1)
- GPM6A (glycoprotein M6A)
- HOXC10 (homeobox C10)
- HOXC6 (homeobox C6)
- IGFBP2 (insulin like growth factor binding protein 2)
- ITM2C (integral membrane protein 2C)
- LAMP5 (lysosome associated membrane protein 5)
- MAB21L2 (mab-21 like 2)
- MAGEA3 (MAGE family member A3)
- MAGEA6 (MAGE family member A6)
- MAOA (monoamine oxidase A)
- MLF1 (myeloid leukemia factor 1)
- MX2 (MX dynamin like GTPase 2)
- NTS (neurotensin)
- P3H4 (prolyl 3-hydroxylase family member 4 (inactive))
- PAM (peptidylglycine alpha-amidating monooxygenase)
- PAPSS2 (3'-phosphoadenosine 5'-phosphosulfate synthase 2)
- PDE10A (phosphodiesterase 10A)
- PRKAR2B (protein kinase cAMP-dependent type II regulatory subunit beta)
- PRKCA (protein kinase C alpha)
- RAB31 (RAB31, member RAS oncogene family)
- RBP1 (retinol binding protein 1)
- RGS10 (regulator of G protein signaling 10)
- ROGDI (rogdi atypical leucine zipper)
- SCG5 (secretogranin V)
- SERPINA3 (serpin family A member 3)
- SERPINE2 (serpin family E member 2)
- SLC12A2 (solute carrier family 12 member 2)
- SMYD3 (SET and MYND domain containing 3)
- SPARC (secreted protein acidic and cysteine rich)
- STAR (steroidogenic acute regulatory protein)
- SYNM (synemin)
- SYT1 (synaptotagmin 1)
- TCN1 (transcobalamin 1)
- THBS2 (thrombospondin 2)
- THBS4 (thrombospondin 4)
- TLR4 (toll like receptor 4)
- TMEM100 (transmembrane protein 100)
- TMEM45A (transmembrane protein 45A)
- TRIB2 (tribbles pseudokinase 2)
- YBX1 (Y-box binding protein 1)

Decreased expression (110):
ABL1 ADM ADO ADRB2 AHNAK2 AMOTL2 APOLD1 ASS1 ATF3 ATF4 AURKA BAG3 BAG5 BAMBI BASP1 BCL10 BHLHE40 BTG1 CAV1 CBR3 CCNF CCNG2 CD24 CDC25A CDCA4
CDK5R1 CDKN1B CEBPB CEBPD CEBPG CHAC1 CKS2 COL15A1 CXCL9 DDIT4 DKK1 DNAJA1 DNAJB1 DUSP5 EGFR EIF5 EPB41L3 ETS2 FOSL1 HERPUD1 HES1 HILPDA HMOX1 HSPA6 HSPH1
ID1 ID3 IER2 IER5 IGF1R JADE2 KAT6A KLF10 KLHL9 LDLR MAFF MAPK6 MARCKS MAT2A MCL1 MYC NET1 NFIL3 NFKBIA NRIP1 NRN1 NUP62 PDZRN3 PEG10 PFKFB3
PLAGL2 PLPP3 PROM1 PTGER4 RAP2B RBM15 RGCC RGS1 RRS1 SERPINE1 SIK1 SLC20A1 SLC2A3 SMAD7 SOX4 SUV39H1 TAX1BP3 TBP TBX3 TFAP2C TGFBR3 TGIF1 TICAM1 TIPARP TMEM70
TMSB15A TOB2 TPSB2 VEGFA WEE1 ZFAND5 ZFP36L2 ZMIZ1 ZNF217 ZNF232
